# FOXF2 (DataSet_03_086)

Organism: Homo sapiens
Source: KnockTF
Method: differential expression after knockdown or knockout of a transcription factor or cofactor; direction is not given

Most changed genes, in the source's order (500):
RYR3 AKR1C4 AKR1C3 SPSB2 MUC1 CLDN1 DCN GBP2 THBS1 SNRPD1 SFTPD SYT8 SERPINA3 SOD2 AKR1C2 MSLN ALDH1A3 IL1B OPLAH TXNIP COL8A1 FBXO2 OSBPL5 LMTK3 PPL
CFB CNTNAP2 SIPA1L2 C1RL SLC43A2 TJP3 TMED2 MAOA CCNA1 SAA1 FAM234A MAFB CYP1B1 IFITM3 BTG1 H3C7 ABCC3 CCL20 EVI5L FTH1P3 C1QTNF5 CCDC102A MICAL2 PHACTR3 CCDC85B
GADD45B SERPINA5 COBL ADAMTS3 PPIC EFNA1 CSF1R YPEL3 SGPP2 GCHFR YPEL5 TACSTD2 IFRD2 IMPA2 ALDH3B1 CCDC112 CSF3 MCL1 PANX2 TINAGL1 TMEM175 TM7SF3 GABARAPL1 NCOA7 C3orf52
GPX4 HJURP SLC9D1 NT5E ITGA2 PINK1 RABAC1 TPRA1 EXOSC1 IL6 ZNF467 PPCS TUBA1C CSTF2 MAN2B2 PTGES PRSS8 IFITM2 ALDH3A1 USP46 PLEKHG7 TGFBR3 TMSB15A SLC22A23 GRN
AARSD1 SLC22A13 H2AJ PDPN ASS1 CHRNA9 MARCKSL1 SERPINE1 TMPRSS3 MRPL53 BMP1 BCL6 CHST15 MRPL23 CTNNBL1 TFPI ZBED4 PPP1R14C PNKP INO80B LIPE CLIC3 LAMC2 RPS6KA6 OTOS
HRCT1 TEX15 MTA1 ZBED3 HDAC4 DIO3 SVEP1 ZNF581 AHNAK2 SPSB4 BLVRB FOXF2 RHBDF2 TSEN15 ANXA9 TMEM117 TLE1 CD24 HMGA1 S100P TRPV2 COL5A2 PAWR LIMCH1 OXR1
ANKRD33 CEBPD PAPPA VASH2 SELENOM EPHX1 SQSTM1 ATG2A D2HGDH TRNP1 FTH1 EML3 BLOC1S3 ZNF512B SGSM2 PLEKHA6 MXD4 ACTA2 CCDC87 STK39 EFTUD2 ZCCHC13 DHRS3 TUFT1 FTL
WDR77 TMPO ARHGEF15 UPRT ARID3A ZNF454 GLYATL1 IFI44L SLC39A8 TAF10 C1S PCDH12 HCP5 MKX KLHL24 ESYT1 ARID5B GSDMD ENOPH1 SELENBP1 SNAI2 MAML3 C9orf50 KCNIP3 SIDT2
CYB5D2 GCAT TXNDC15 OR2W5 SLC22A4 CMTM8 GRINA ACER3 GAS1 SLC43A3 WDR24 ATG16L1 DDHD2 TSKU MAP7D2 MMP9 LRRC59 ABTB1 NLRP10 STIM2 TFRC GRAMD1A LSM6 ELAPOR1 IFNGR1
TCF25 SMCP EEF1A2 PEAR1 TM7SF2 SLC25A1 DGAT1 NIPSNAP1 UCN3 FBXO16 ARHGAP27 DPP3 PRR15L TMEM139 SLC2A3 TP53I3 ABCB6 TTC31 PLXDC2 PRR7 ACY3 DSG3 MIF4GD ZNF222 MCOLN1
PPP4R3B RBCK1 DRAM1 OR10P1 SSBP2 HLA-F NSUN6 RPL7A NPDC1 ZCCHC24 SLED1 TNFRSF6B TERB1 FZD2 LRRC8A PDIA4 COMMD10 TAF4B OXA1L ZFAND3 DECR2 IFI44 ARHGAP42 STC1 MYLIP
FERMT2 FOXN3 CTDSP2 OXCT2 KIFC2 HPS5 FBLN1 S100A4 DSCR10 ODAD3 FHOD1 ALOXE3 MRPL48 GRIK3 FHOD3 CD177 CDHR4 PGAP3 ZBTB37 MGST3 TPP1 MCPH1 SLC29A2 ALKBH6 INPPL1
EPHA2 KRTAP10-11 SLC47A2 CYBA DEFA1 COQ3 CA11 DCP2 CHCHD10 EDEM1 CASC3 ADAMTS8 AVPR1A DAPK1 SYNPO KIF5B ELMO3 MRPL19 MYO5A TNFRSF10C CBR3 CLCA2 DLGAP3 IL1A USP14
CST3 DEPDC1B CORO1B LAS1L S100A2 LSM14A MFGE8 ETHE1 H2BC5 ACAD10 GMIP PSTK PMF1 ZDHHC8 APCDD1 ZNF410 NFAM1 BTNL9 PDYN NUDT21 TAF2 GJB2 PDILT SPZ1 IL32
HOXA4 SLC25A23 ZCWPW1 LETM2 THBS3 VSIG10L CUEDC1 MYL5 PLEK2 ORMDL3 CYFIP2 SNCG GLDC TRIB3 FERMT1 ZCRB1 PANK4 CPB1 PLXNA2 CAMK2B TST SDSL CYGB TET2 LYPD4
PRPF40A HCFC1R1 H2AC18 SURF1 TLCD1 CABLES2 RNF145 NR2F1 CNN3 MAPK8IP3 CRABP2 RASD1 MGP ZFHX3 CTXN1 ACADVL SLC1A7 TAPT1 PRAM1 HTR3B TRIL MAPK3 RNASEK PNLDC1 ZNF425
RAB40C COPS7B IL10RB IMPA1 CLIC1 SNORD35B TBC1D2B PRODH ARPC1A OR2AK2 CLDN5 MVP AGR2 PRRT1 TBC1D3H SPATA24 NFIL3 DNAH7 NCBP3 INO80C RHPN2 PRKAR2B HMGCL SLC20A1 ZNF142
UBE2R2 PRELID1 FURIN CDC14C PIGH DHX8 UBTD1 ITGA10 PSME3IP1 SNX10 SEC24D PAQR7 RND1 ERRFI1 TSC22D3 C2 CSNK2A2 MYOT METRN GLO1 FAM53A MACROH2A2 NOVA2 MT1IP TMSB15B
PPIH NRG3 UPK3A ID1 SH3GLB2 GFUS EPHX3 AGTRAP KLHL29 RRM2 HSBP1 MATN1 AURKA PFDN6 PCSK1N IGBP1 PLXNB1 KIF14 STT3A MTRES1 CCDC22 NDST2 PFDN2 CENPW AICDA
C3 KRTDAP EPHB6 ALOX5AP RFTN1 PLSCR3 SYNE2 CRTC1 ATP6V1C1 C20orf141 ANKHD1-EIF4EBP3 NUDT1 MTO1 UBXN6 APOM DMWD CRADD SMNDC1 SIL1 KRT19 POLDIP2 SUSD2 NAPG FAM27E5 CTSD
